Set: Perturb_6470_KD_PDRG1_SRP314383
Species: Homo sapiens
Database: Harmonizome dataset PerturbAtlas Signatures of Differentially Expressed Genes for Gene Perturbations
Description: KD perturbation targeting PDRG1 in glioblastoma cell U118 cell line (Study accession: SRP314383) (PerturbAtlas)
Set type: gene perturbation
Association: gene-gene perturbation associations by differential expression of gene A following perturbation of gene B
Measurement: gene expression by RNA-seq

Increased expression (100):
- ATP2A2 (ATPase sarcoplasmic/endoplasmic reticulum Ca2+ transporting 2)
- IRS1 (insulin receptor substrate 1)
- VAMP3 (vesicle associated membrane protein 3)
- TGFBI (transforming growth factor beta induced)
- PGAM1 (phosphoglycerate mutase 1)
- MLEC (malectin)
- P4HA2 (prolyl 4-hydroxylase subunit alpha 2)
- P4HA1 (prolyl 4-hydroxylase subunit alpha 1)
- IRAK1 (interleukin 1 receptor associated kinase 1)
- QKI (QKI, KH domain containing RNA binding)
- EHD2 (EH domain containing 2)
- GAPDH (glyceraldehyde-3-phosphate dehydrogenase)
- TGFBR1 (transforming growth factor beta receptor 1)
- TGFBR2 (transforming growth factor beta receptor 2)
- GRN (granulin precursor)
- DPYSL3 (dihydropyrimidinase like 3)
- MLF2 (myeloid leukemia factor 2)
- CHD3 (chromodomain helicase DNA binding protein 3)
- GNAS (GNAS complex locus)
- TFRC (transferrin receptor)
- STC2 (stanniocalcin 2)
- GANAB (glucosidase II alpha subunit)
- ALCAM (activated leukocyte cell adhesion molecule)
- TPM1 (tropomyosin 1)
- PDIA6 (protein disulfide isomerase family A member 6)
- PDIA3 (protein disulfide isomerase family A member 3)
- COL1A1 (collagen type I alpha 1 chain)
- CD47 (CD47 molecule)
- MTMR4 (myotubularin related protein 4)
- EID1 (EP300 interacting inhibitor of differentiation 1)
- BBX (BBX high mobility group box domain containing)
- MRC2 (mannose receptor C-type 2)
- TAPBP (TAP binding protein)
- SLC2A1 (solute carrier family 2 member 1)
- HTRA1 (HtrA serine peptidase 1)
- AHCYL1 (adenosylhomocysteinase like 1)
- AP2M1 (adaptor related protein complex 2 subunit mu 1)
- FOSL2 (FOS like 2, AP-1 transcription factor subunit)
- RPS18 (ribosomal protein S18)
- ROBO1 (roundabout guidance receptor 1)
- BNIP3 (BCL2 interacting protein 3)
- CSRP1 (cysteine and glycine rich protein 1)
- COL7A1 (collagen type VII alpha 1 chain)
- GJA1 (gap junction protein alpha 1)
- MBNL1 (muscleblind like splicing regulator 1)
- NDRG1 (N-myc downstream regulated 1)
- SRSF5 (serine and arginine rich splicing factor 5)
- PTGFRN (prostaglandin F2 receptor inhibitor)
- GNAI2 (G protein subunit alpha i2)
- SPTAN1 (spectrin alpha, non-erythrocytic 1)
- ITGAV (integrin subunit alpha V)
- MXRA7 (matrix remodeling associated 7)
- ENO2 (enolase 2)
- PGK1 (phosphoglycerate kinase 1)
- TBC1D9B (TBC1 domain family member 9B)
- SERINC1 (serine incorporator 1)
- SERINC3 (serine incorporator 3)
- ZMIZ1 (zinc finger MIZ-type containing 1)
- PRKCSH (PRKCSH beta subunit of glucosidase II)
- PLBD2 (phospholipase B domain containing 2)
- PTTG1IP (PTTG1 interacting protein)
- SRSF11 (serine and arginine rich splicing factor 11)
- ANKRD52 (ankyrin repeat domain 52)
- PLD3 (phospholipase D family member 3)
- ENO1 (enolase 1)
- HLA-B (major histocompatibility complex, class I, B)
- HLA-A (major histocompatibility complex, class I, A)
- CALR (calreticulin)
- PAM (peptidylglycine alpha-amidating monooxygenase)
- ERO1A (endoplasmic reticulum oxidoreductase 1 alpha)
- TPI1 (triosephosphate isomerase 1)
- CTSA (cathepsin A)
- AFF4 (ALF transcription elongation factor 4)
- FERMT2 (FERM domain containing kindlin 2)
- B2M (beta-2-microglobulin)
- PEG10 (paternally expressed 10)
- COL5A1 (collagen type V alpha 1 chain)
- LAMP1 (lysosome associated membrane protein 1)
- CALD1 (caldesmon 1)
- HNRNPH1 (heterogeneous nuclear ribonucleoprotein H1)
- ARL4C (ARF like GTPase 4C)
- WDR26 (WD repeat domain 26)
- SNAI2 (snail family transcriptional repressor 2)
- CCDC80 (coiled-coil domain containing 80)
- VEGFA (vascular endothelial growth factor A)
- MYL6 (myosin light chain 6)
- COL5A2 (collagen type V alpha 2 chain)
- PKM (pyruvate kinase M1/2)
- FSTL1 (follistatin like 1)
- EDIL3 (EGF like and discoidin domains 3)
- ACADVL (acyl-CoA dehydrogenase very long chain)
- TM9SF2 (transmembrane 9 superfamily member 2)
- B4GALT1 (beta-1,4-galactosyltransferase 1)
- QSOX1 (quiescin sulfhydryl oxidase 1)
- CANX (calnexin)
- HLA-C (major histocompatibility complex, class I, C)
- PLOD2 (procollagen-lysine,2-oxoglutarate 5-dioxygenase 2)
- CERCAM (cerebral endothelial cell adhesion molecule)
- MMP2 (matrix metallopeptidase 2)
- SURF4 (surfeit 4)

Decreased expression (100):
GAP43, CDKN2D, CCL2, AIF1L, ADTRP, PCBD1, SLC16A14, PPARG, IGFL3, SEMA6B, LDOC1, KSR1, DIRAS1, FSD1, NRXN3, SYNDIG1, CYRIA, BFSP1, KRT75, CRIP2, RPS6KA2, TDRKH, TRPV2, MYEF2, ENPP4,
COL4A2, AP3B2, PCDHGC5, SYT14, KDR, SCAMP5, RAB3D, PPP2R2B, AKNA, PNLIPRP3, BCL11B, CCDC125, MRS2, SLCO4A1, KHDRBS3, QPRT, FER1L6, CRYM, CD40, FAR2, GOLGA7B, ACP5, MTMR1, GDF15, BEND7,
ITGA6, MAML3, CHCHD10, SLC45A1, HOPX, PPP1R14C, KCNN2, ALOXE3, ZNF219, CALB2, KLF4, FCRLA, NLGN1, DAW1, PRKAR2B, FOXS1, MACROD1, SYT1, IGSF9B, VGF, WNT3, INSYN2A, LRRC37A3, CSDC2, TNXB,
GRB14, PPL, LAT2, DGAT2, BAMBI, IL33, NRG2, ADAMTS18, FAM81A, ELMOD1, RNASE1, GALNT14, GALNT16, C5AR1, STXBP5L, RGS10, ABCG2, ACOX2, TMCC3, NGF, P2RX7, LRATD1, MAPK10, MAPK12, RPP25
